USP4
Homo sapiens, Enrichr library LINCS L1000 CRISPR KO Consensus Sigs

Set type: genes differentially expressed after knockdown, knockout, mutation or overexpression of the named gene
Resource: https://maayanlab.cloud/sigcom-lincs/#/Download

Up-regulated or higher (244):
ABCG1, ACKR3, ACOT13, ADAMTS1, ADIRF, ADM, AIM2, AKAP7, AMDHD2, APOBEC3G, AQP1, AQP3, ARL6IP5, ARMCX3, ARMCX6, ASNS, ASS1, ATP2B2, ATP5PF, ATP6V1G1, BRD4, BSG, C1QA, C1QB, CA12,
CALD1, CAMK2N1, CASP2, CAV2, CCNC, CCNG2, CD40, CDH16, CEACAM6, CFD, CHEK2, CHMP5, CHSY1, CKS1B, CLEC2B, CLEC3B, CLIC4, CLU, CNOT4, COA4, COMMD8, COX17, COX7B, COXFA4, COXFA4L2,
CRK, CST3, CSTA, CTSF, CTSW, CXCL10, CXCL11, CXCL14, CXCL9, CYP26B1, DCBLD2, DCK, DDT, DEFB1, DMBT1, DPM3, EDNRB, EEF1E1, ENPP2, ERGIC2, EZR, F2R, F2RL1, FCGR2B, FGFR3,
FKBP1B, FOLR2, FOXD1, FST, FXYD2, GADD45B, GLUL, GNG10, GNG11, GNLY, GPNMB, GPX3, GSTK1, GTF2H5, GUCY1B1, GUK1, GZMA, HACD3, HDDC2, HEBP2, HILPDA, HLA-DOB, HOPX, HOXB7, HOXC6,
HPRT1, HTATIP2, ID2, IDO1, IFI27, IGF2BP3, IL18, INA, ITGA6, ITGB4, JUP, KLF11, KMO, KRT17, LAMA5, LMO4, LSM3, LSM5, LY6E, LY96, LYPLA1, MAFB, MAGEA3, MAGEA6, MCOLN1,
MCUR1, MEA1, MED28, METTL5, MMD, MMP9, MRPL34, MRPL40, MRPL42, MRPS33, MT1G, MYCBP, MZT2A, NDRG1, NDUFB2, NDUFB6, NDUFS4, NMD3, NMU, NNMT, NPL, NRGN, NRN1, NSA2, NUDT1,
OSBPL10, OSTM1, PAX5, PCK1, PCNA, PELO, PENK, PERP, PEX3, PFDN4, PLA1A, PLAAT3, PLBD1, PLVAP, POP7, PRDX2, PRF1, RACGAP1, RALA, RARRES2, RBP4, REG1A, RHOB, RIDA, RND3,
RNF128, RNF141, RNF167, RPA3, RPS4Y1, RRAGC, RTL8A, RWDD1, S100A2, S100A8, S100A9, SEC62, SEL1L3, SELENOP, SERPINB5, SERPING1, SFN, SFTPC, SKAP2, SLC17A3, SLC31A2, SLC3A1, SLC6A8, SNAP29, SNRPG,
SNX10, SNX11, SPINK2, SPON2, SPRR1A, SPRR1B, SSBP1, SSX1, SULT1C2, SV2B, SYNGR3, TACSTD2, TBC1D9, TBCA, TCAF1, TESC, TFPI, TGFBR2, TIMM9, TMEM106B, TMEM126B, TMEM140, TMEM176B, TMEM50B, TMEM70,
TMT1A, TP63, TPD52L1, TPM4, TPRKB, TPST2, TSPAN13, TWF1, TXN, TYROBP, UCP2, UFD1, UGCG, UPP1, UQCR11, VAMP5, VCAM1, VSIG4, ZNHIT3

Down-regulated or lower (245):
A2M, ABAT, ABLIM1, ACSL5, ACTA1, ACTA2, ADCY2, ADD3, ADGRE1, ADI1, ADO, ALCAM, AMPD1, AMPH, ANK2, APOD, ASCL1, ATP1A2, ATP2A1, ATP2A2, AZGP1, AZIN1, BRINP3, C3, CA3,
CADPS2, CCN2, CD177, CDC42EP3, CDH1, CDH3, CDS1, CELF2, CEMIP, CHD7, CHI3L2, CHP1, CHST15, CKM, CLDN8, CLIC5, COG2, COL16A1, COL4A5, COLEC12, CSRP3, CTBP2, CX3CR1, CXCL12, DDB2,
DDX21, DES, DHCR24, DHRS2, DLG5, DLK1, DMD, DPYSL3, DTX4, DVL3, DYNC1LI2, EGR2, EGR3, EMP2, EPCAM, FABP7, FAM171A1, FCGBP, FGF1, FHOD3, FMO2, FMO5, FNBP1, FXYD6, GABRP,
GALNT10, GAPDH, GAS1, GAS2, GATA6, GOLM1, GPC4, GPM6B, GPRASP1, GRAMD1C, GREB1, HACD1, HERC6, HIPK1, HNRNPA3, HSPA8, IFRD2, IKBKE, IMPDH2, IRS2, IRX5, KLHL41, LCN2, LGALS1, LGALS3BP,
LMCD1, LPL, LRIG1, LRP4, MAMLD1, MAOB, MARCKSL1, MATN2, MB, MDK, MFAP2, MLPH, MMS19, MOXD1, MPO, MSANTD2, MSMB, MTA1, MTMR11, MXI1, MYB, MYBPC1, MYH1, MYH2, MYL1,
MYL2, MYOF, MYOZ2, NACC2, NAV2, NCAM1, NEBL, NEK9, NID1, NLGN4X, NOTCH2, NPIPA1, NPTX2, NR4A2, NTRK2, NXF1, OBSL1, OGN, OLIG2, OXTR, P3H2, PADI2, PAXBP1, PBX3, PDCD4,
PDE4DIP, PDGFRA, PDLIM3, PDLIM5, PDZRN3, PEG10, PEG3, PER3, PFKM, PIEZO2, PLAC8, PLAT, PLCE1, PLP1, PMP2, POSTN, PPIB, PRG2, PRKCA, PRKDC, PRUNE2, PTP4A2, PTPRD, PTPRE, PUF60,
RBM39, RBP1, RCN1, RGS1, RPL10, RUBCNL, RUFY3, RUNX1, S100A10, S100A7, SCGB2A1, SCRIB, SCUBE2, SEC31A, SELL, SEMA3C, SEMA5A, SERBP1, SERPINA1, SERPINE2, SFRP1, SFRP4, SIRT3, SLC22A4, SLC26A2,
SLC26A3, SLC27A6, SLC35E2B, SLC5A6, SLF2, SMPX, SPAG1, SPAG6, SRPRA, SRPX, SRSF5, SRSF6, STK10, SUSD4, SVIL, SYNM, SYNPO2L, TACC2, TARDBP, TARP, TCEAL2, TF, THBS1, TMC5, TMEM255A,
TNIK, TNNC1, TNNC2, TNS1, TRPS1, TTN, TUBA1A, TUBB4B, USP13, USP7, VLDLR, WIF1, WNK1, WNT5A, WWTR1, YBX3, ZBTB18, ZC3H4, ZDHHC6, ZFAND5
